Gene list: C12ORF66
Species: Homo sapiens
Database: Enrichr library LINCS L1000 CRISPR KO Consensus Sigs
Set type: genes differentially expressed after knockdown, knockout, mutation or overexpression of the named gene
Resource: https://maayanlab.cloud/sigcom-lincs/#/Download

Up-regulated or higher (242):
PLA2G2A, MTUS1, TRAF3IP2, VEGFA, KCTD9, SPRED2, RELB, DNAJA3, KCNE4, CALCB, TNFRSF10B, BCL3, SCUBE2, REEP1, BMP2, ITGB2, CPEB1, S100B, ACTG2, CCNB1IP1, CLCA1, PLAAT4, NAV2, MGLL, MPZ,
SLC67A1, SPARCL1, ISL1, ELOVL2, PGGHG, MIA, ACADVL, CD320, MAB21L1, ATF3, GBP1, CNPY3, RHOBTB3, CCNL1, ABCA1, PACSIN2, LAMP3, ANGPT2, IFI6, PARD3, SP110, GPA33, CD34, GPC3, CDH19,
PXDN, TENT5A, FN1, AHCYL2, ITGA7, RBPMS, DHDDS, AKR1B10, SLIT2, IER5, CCL20, RGS16, IKBKE, PFKP, RNF24, AOC3, SPRY1, FRS2, TCTA, KCNK12, ADAMTSL3, TMEM255A, NKX2-1, APOA2, SCG5,
HOPX, XPO7, TFPI2, LPP, GEM, BEX3, SLC4A4, STK39, CASP7, GLA, PPT2, AGT, TNFAIP3, A2M, ADGRG2, KRT2, GNAS, SPRY4, PIEZO2, MVP, TNFSF4, FLT3, MFSD12, CTSA, CALCA,
MATN2, VWA5A, FNBP1, PHLDA2, ELAVL4, CHRNA3, CDIPT, ADGRF5, FOXJ3, ZG16, MX1, EPS8, UBE2S, TSC22D1, NVL, KLF6, ECE1, SRPX, CTSL, MX2, SPINK2, POLR3G, BST2, EGR3, NPIPA1,
NMB, RET, OLFML2A, HSPB8, STX16, KLF9, SYBU, BRD4, ABCA8, MEOX2, IL17B, NUDT9, SLC26A3, EGR2, APOD, EDN3, BCHE, ISG15, SCG2, CDKN1A, FABP1, C3, NOLC1, DNAJC12, SCD5,
CHRNA9, LIF, POSTN, ELOVL5, FGG, MPHOSPH8, NGFR, PLP1, LAMC1, ITGA3, NRN1, MGRN1, OGN, GSPT2, ABCC10, TARBP1, RPN2, DSG1, OXTR, FCGBP, DNTT, SLC25A6, ETV5, ADM, MYO1B,
LRRFIP1, HSPA1A, PLIN2, CD99, LAMA4, MS4A12, STC1, GAS7, ITIH5, TG, KRT1, PLK1, RPS6KA3, MEP1A, DMD, SLC35G2, RBP1, TUBB2B, FABP7, IFI44L, PNMA2, JMJD6, LONP1, IL6R, DSC1,
GTPBP2, SOD3, CYB5A, USP36, FUS, TGFBI, TSPAN8, SLC39A14, MICAL1, RFTN1, PDGFD, LAPTM4B, GAL, PRAME, PLCE1, SULT1A1, FABP5, ETFB, RGS5, ERBB3, AQP3, IGSF1, TNC, LRP4, OBSL1,
ATP1A1, LGALS3BP, IER2, TIMP4, BEX1, SAMD4A, TCF7, CXCL8, PLXDC1, RETREG1, ARC, EGR1, SOX11, MBOAT7, TRPA1, MCAM, SULT1A2

Down-regulated or lower (243):
TPSAB1, SLCO4A1, ARHGEF4, GATM, KCTD12, PLCG2, TMEM106B, DAB2, TCN1, TEK, PDE4B, BGN, CYBB, FKBP1B, FCGR2B, GABRP, COL10A1, CHST15, LEPR, TBC1D9, BTBD1, FPR1, ZBTB18, TM6SF1, ITGB3BP,
FBXL5, ZNF185, HOXC6, CSGALNACT1, PPP3CA, SAP30, TOB1, SPRR1B, RPS6KA2, GALNT1, SPRR3, IDI1, TMED2, WASHC4, MNDA, CYTIP, EMX2, PDGFC, MAP7, PRKACB, FST, PLCL2, S100A9, MS4A6A, KRT6B,
DCK, RBX1, CPB1, VTCN1, NIPSNAP2, PBX1, CPOX, COG5, TBL1XR1, GALNT3, BAMBI, TRPS1, SAMSN1, ENPP4, COL5A2, SLPI, COMP, SRGN, TAGLN, DRC9, NOTCH2, TRAM1, ZNF652, KRT5, TPD52L1,
POU2AF1, AMIGO2, NTS, EFHD1, ANXA1, NNMT, BHLHE41, CRLF3, TM4SF1, ZNF184, POLE2, ADIRF, HBD, S100P, KRT7, TNNT1, CETN2, HEBP2, DNAJB9, MCUB, CSF2RB, CD48, KDELR3, ACP5, ATP2B1,
F5, KRT6A, DPYD, ARHGEF3, FGFR3, TSPO, TTC33, LRRC15, SLC7A8, ACAT2, TACSTD2, TXLNA, S100A2, GINS2, ITGAE, KRAS, CCR1, DSE, SGPP1, RPA3, THY1, DCN, TRIM29, THBS1, PAPSS1,
FBXL7, RNASE6, LMO4, KLK6, MMP7, F13A1, PPP1R3C, ARPP19, IDH2, PDGFRA, DCXR, COPS7A, NR1D2, LOXL1, KRT19, NCF2, AP3S1, TMPRSS3, CTSZ, EVI2A, RASL11B, MDFIC, QKI, FCHSD2, DSG3,
RNF13, MLF1, SGMS1, HMGB2, EREG, ALCAM, CLDN10, MME, DOCK4, RAB2A, CD14, AASDHPPT, MAD2L1, COBLL1, IL10RA, TCF4, DACH1, HIGD1A, RGCC, MYH2, HADH, RAB40B, IRF6, PLTP, CALB1,
VCAM1, MAT2B, GCA, CLU, SYNE1, AKR1C3, GCHFR, VOPP1, MACROD1, MSMO1, GPM6A, DNM3, CSTA, CAPN1, SIK1, RBM34, BLNK, HERPUD1, THEMIS2, ATXN1, ITGBL1, ALDOB, VCAN, ARNT2, CAPZA2,
OSBPL8, NAP1L3, FCER1A, SNX10, NTRK2, FXYD3, SQLE, FGFR2, KRT17, SRPK2, RNPS1, TXNDC9, CYP1B1, ERG, GLUD1, PLEKHF2, PERP, DNAJC6, SLC6A8, ID1, CPA3, TP63, MAP3K5, SULF1, FCGR2A,
CCR2, FCGR2C, KRT23, TXNIP, ACSM3, ALDH1A1, CD9, ALOX5, MNAT1, TPSB2, SPINT2, RNASE1, KRT13, ARL4A, COMMD8, UAP1, DUT, BASP1
